CRCGN017_MCF10A.TP53.M_24H:K24
Homo sapiens, Harmonizome dataset Carcinogenome Chemical Perturbation Carcinogenicity Signatures

curcumin 11.23 um perturbation at 24 h in MCF10A.TP53.M (Carcinogenome)

Set type: small molecule perturbation
Association: gene-small molecule perturbation associations by differential expression of gene following small molecule perturbation
Measurement: gene expression by L1000 assay

Increased expression (1000):
HMOX1, TXNRD1, ABHD4, PSMD2, SQSTM1, NUCB2, ALAS1, LRP10, HBA1, UBQLN2, GLRX, MLLT11, DUSP14, CHAC1, WFS1, GABARAPL1, CTSL, FOXO4, ATP6V0B, ARHGEF2, RELB, CCL2, PTPN1, KEAP1, TNFRSF1A,
UCHL1, NIT1, CCPG1, TICAM1, CARS1, GARS1, LGALS8, VGLL4, TERF2IP, INHBE, RAB8A, PSMD4, GCC1, NFE2L1, ATF3, AARS1, IST1, TMEM50A, EMC3, SMIM10L1, GBA1, SLC35B1, SLC7A11, PGPEP1, LCE2B,
KIF13B, CTSA, CLTC, SPATA2L, ARMCX3, CDSN, OXSR1, WIPI1, CDIPT, MCUR1, LRRC41, ABCC1, SCPEP1, SYNRG, EFS, TP53BP2, SF3B4, EMC7, FICD, KLHL21, TNFAIP8L2-SCNM1, CYTH2, ABHD6, AP1G1, TMEM127,
TRIM62, TRIB3, LARP6, SLC1A4, STX4, IL36RN, ZFP36, LOC128125814, CX3CR1, HECTD3, IGF2R, BNIP3L, DDA1, GPR137B, TM9SF2, SLC25A44, ELAC2, RAB4B, PBXIP1, ELF4, KRT2, NOSIP, IL22RA1, PRR13, DNAJB2,
GDI1, DYNC1LI2, TM9SF3, ZFP69B, FGF4, PKP1, SPSB1, FLG, SLC3A2, KCTD9, AGR2, GCLM, TUFT1, ALOXE3, RUBCN, HPSE, SLC19A3, SCRN1, PHF21A, VNN1, TFE3, RHOG, WBP1L, WDR26, SEPHS2,
ACBD3, SLC25A20, RBP4, RNF25, RABEP2, TMEM140, ABCB6, CYP4F11, CIRSR, POLD4, HYOU1, TIMP2, TTLL7, ISG20, VSIG2, SERPINB8, MOSPD1, GTF3C1, UBE2Q1, KLC3, LRCH3, DERL2, LBP, CALCOCO1, UGDH,
SLC36A1, NRBF2, MAP1LC3B, CTC1, ARHGEF5, SEC62, EML1, USP11, WDR44, LPIN2, LIN37, SLC2A1, FHL2, HBB, SUCO, CHPF2, DFFA, PF4V1, KDM6B, ADAMTS9, TOMM34, SELE, FLNC, KDM4A, COPB1,
ASNS, PAF1, WIF1, PIM2, SLC61A1, TNIP1, SKIC2, WIPI2, RRAGC, SAMD9, TNFRSF9, PCK2, ODR4, MAFG, CDPF1, CCL27, PI4KB, CYSLTR2, PLEKHF1, NIBAN1, SH2D2A, PTHLH, TCHH, NR0B1, EXOC6B,
ZNF14, OS9, IL26, USP47, NDEL1, GORASP2, NABP1, YIPF1, PPME1, TBC1D10B, ATOSB, MAP1B, BCO1, ATP6V1E1, BABAM1, MSX2, ATP9A, CCND3, BCAS4, CLU, RSF1, PLA2G15, ZNF764, YPEL5, ARHGEF18,
TBX21, WDTC1, KCTD5, CHP2, CANT1, BLTP3B, DRD1, MAN2B1, TUBAL3, ADAR, ADAP2, ABCF3, ANKRD11, LORICRIN, EIF3G, IGF1R, HGD, SMPD1, CHIC2, EBI3, PHKA1, ZMPSTE24, OLAH, CALCOCO2, CLDN5,
MED8, TNN, ATP1B1, LTA, USP9X, WDR7, PSMC1, ARHGEF40, ENAH, BTBD7, DNAJC3, SPANXB1, CSRP1, KLRC4, PRRC2C, RMC1, NQO1, ITSN2, DCTN1, BLVRB, SUPT6H, MMP1, LYPD3, SCCPDH, SBSPON,
MROH9, ULK1, DDX27, GPATCH2L, GATA3, ALOX12B, SECISBP2L, MYL9, GCC2, CYB5R1, GTPBP2, DHX40, LY96, SLC6A9, IRF9, SYNC, ARID5A, PCYT1A, WARS1, TXLNA, LY6G6C, DVL3, CLN3, PEX19, ETS1,
AICDA, METTL22, IGF2BP2, IL21R, CPT1A, DPF2, APOL1, MC5R, LOC124906748, SIL1, PSEN2, UEVLD, KATNB1, ZNF80, PPP2R3A, FERRY3, NOMO3, ERO1B, KIR2DS2, EEIG1, ARL8B, KXD1, ACP2, RAP1GAP, RGS9BP,
ABCG1, ADARB2, FRMPD1, MTHFD2, ZNG1A, GPX2, CSRNP2, KCNJ2, NGFR, NECTIN2, STK10, PLEKHB2, IFNA2, TRIM38, GPC1, IFRD1, STC2, IRGQ, CCR6, TM4SF20, LEP, IL3, ATG13, CD160, CYB5R2,
RNMT, CCNJL, ATG2A, IL4R, EDC3, SH2B3, GATAD2A, WNT5B, MYO5A, SMAP1, SCN11A, P3H1, RGS2, OSGIN1, CABP5, BCL2L13, STX5, ATP6V0D1, ZNF81, SPON2, RFX3, BDKRB2, EPHX1, PDE6C, BSDC1,
MAPKBP1, FGF3, RABAC1, PI4K2A, OR10H3, GFPT1, MINDY1, SHFL, ARG2, ETFDH, CLIP2, NECAP1, GPR107, PDXDC1, ADTRP, SFRP5, RIGI, IGHMBP2, IQSEC2, INPPL1, ZNF257, MTCH1, ELMO2, LRFN3, PNKP,
TESK1, MMP25, ZNF682, UBR4, CES1, POF1B, BCAP31, WRNIP1, CABYR, BRMS1L, YY1AP1, GLP2R, GNGT1, LONP1, SEC24C, WRN, NSF, USP14, PPP3CC, DSG1, ZFYVE26, TMEM268, CATSPERB, SPRING1, NUPR1,
STIM1, H2BC11, TWF2, PRKN, GABARAPL2, CEBPG, DYNC1LI1, ATP6V0C, CYP11B1, IMPG1, ZNF674, CYSLTR1, LRRC49, FAM13B, SLC35F5, P2RX3, LNPEP, COPG1, PCDHB8, NSUN7, GOLGB1, DNAJB14, CXCL2, HDLBP, NSFL1C,
ATPAF2, GPR15, RASGRP3, C6orf89, KLRF1, CLN8, ACADVL, ADAM17, DCUN1D1, CYB5R3, EGF, IL2, PGRMC1, SEMA5A, ACVR1, SAP30BP, RETREG2, MX1, SEL1L, ATG4A, MVP, KRTAP9-9, TTC39A, TAPT1, HSPB8,
EIF5A2, SLC44A1, PCYT1B, MAP3K7CL, UBE2H, SLC4A7, CRCT1, UGT1A8, BNIP3, CDK19, FAM131A, FASLG, IL12B, SEC14L5, IDS, ZNF222, GCM2, CX3CL1, ATP8B3, ADO, ZNF141, ZNF234, SLC16A6, OR2W1, CNMD,
ICAM1, AVPI1, ZNF440, NECAP2, PPP1R11, SP140, ZNF345, PSEN1, SNF8, SERINC3, POU2F3, KRT1, RNF103, MLF2, LCOR, NRG1, HSD3B2, RGS16, IRF7, RNLS, CERS2, FFAR1, KNL1, DAB2, MCHR1,
CYP27B1, SV2C, SENP2, MAP1LC3C, FETUB, CFAP68, VWA5A, CAMTA2, DCAF13, RAVER2, PMAIP1, ABHD8, SLC2A10, RNF220, IL20RA, USP53, RB1CC1, CREB3L4, DNASE2B, IER3, LRRC42, QSOX1, COPZ2, DNAJC2, FGFR4,
IFNA5, ZNF419, XIAP, ZNF214, NAA60, MAPRE2, CD226, SLAMF1, ABCC2, GAGE1, TPP2, RAG2, FBN2, CHRM2, ENPP1, MAST3, HSD17B14, CLEC2D, RAB1B, RAB3GAP1, MSRA, PTGDR, ZFAND3, FGF20, F11R,
LPGAT1, TRIM45, PPP4R4, ST3GAL1, SMR3A, VPS37C, AKR1C1, TXNDC15, RNF11, LAMB4, RNF114, CFAP43, LCMT1, WASHC5, HTR2C, REPS1, DMRT1, RBM6, IP6K1, ADGB, WWC3, MARK3, DLX5, TAS2R16, DDX24,
TRAK2, NFKB2, CD72, KIRREL1, MMP2, CMAS, PHTF1, CLDN14, HCCS, PHGDH, IKZF3, GNLY, PTPN6, VHL, NR1H4, TWIST1, TAS2R9, GMPR, STAMBP, LPCAT3, IGFBP1, PDCD1LG2, PEA15, FXYD7, ATG2B,
STUM, ARHGAP17, SHC1, KLRB1, RNF10, PDZD7, TNFSF14, BTG1, CHST7, FAM135A, CAVIN1, TIGD6, PNKD, MAGEB4, SLC31A1, OR7A10, GLG1, MAGEB3, ATP6V0E1, DENND4A, GAREM1, AKR1C3, CST5, TFIP11, FOXD1,
KPLCE, ITPRID2, LOC100996750, AQP8, MFAP3L, RNF39, CYP11B2, SUSD5, ACAP2, SYNE3, SLC25A30, ITPKC, ZNF157, HABP2, INO80B, GPKOW, GRM6, DNAH17, TOR1AIP2, RC3H2, KRT34, COQ10B, DNMT3A, CFHR5, PCSK5,
MARK4, ITPKB, PLEKHM2, RPS6KA2, B3GALT4, ARL14, RBM42, B4GALNT1, YIPF4, GABPB1, PSG2, IL36G, SERTAD3, ZC3H12A, ELOVL4, KIF2A, G6PC2, PPP6R1, PRKAA2, LMAN2L, PACC1, UNKL, GNG11, TPST2, LHCGR,
CEBPA, DHRS7, TAF13, SEMA3D, GMIP, TMEM40, DMXL1, RUNX3, FKBP15, TMEM144, PPARGC1B, WLS, EFL1, CRYGB, SCN9A, SPO11, OTUD7B, PSME4, AAMDC, MMAB, ASMTL, GOSR2, PSMC4, S1PR5, ZBTB43,
GMEB2, LMF1, SDF2, NCSTN, MLNR, NEUROG3, AZGP1, ATP7A, MOCS1, OFD1, ELL, TRIM49D2, IL10, CACNA1C, KRT36, TRANK1, KRTAP1-3, PCDH11X, GRAP2, IL6, OSGIN2, MAGED2, TRIM8, JAM3, OR10H2,
ZHX2, FAM117A, KISS1, DMTF1, KRTAP2-3, PSG5, CERS4, SAGE1, CCDC144A, PDE12, PCBP3, GFM1, GBE1, ST6GALNAC4, ASB8, KIF24, SAA2, MORC1, HOXA1, IFNA8, SP2, TNPO1, GAGE8, SLC16A10, B3GALT5,
RAB11FIP5, TOX4, OR11A1, GLRA3, GUCA2B, HSPA13, GNRH1, KRT3, BCL2L2, SUGP1, SCGB2A2, AIFM2, C4BPA, CHD8, MTMR10, OR3A2, NRDE2, CD19, BMP15, ZFYVE16, KIAA0513, RND3, H2AC19, HKDC1, RAD21L1,
ZNF672, ZNF471, ATF6, LMTK1, CD22, SDC4, ACTR8, CD55, IL23A, OR1E1, ADRM1, BHMT2, RHOQ, KLHL18, AP5Z1, RYBP, PELO, ZNF235, STAG3, GCM1, GP6, GAN, GSPT2, RABGEF1, GK2,
NALF1, MICU1, RGS3, CMKLR2, VIPAS39, DDB1, ZNF254, SPIB, AP4E1, OR12D3, AGO1, DHX32, ZNF155, TLL1, SRP14, CHMP1A, CLCN4, EXO5, PAQR5, SARS1, PLAAT3, TBL2, QPCT, RNF122, OR2B2,
MAP3K3, NPHP1, RAB9A, C2CD3, TMEM94, GNGT2, RAB3B, PDZK1IP1, SPATA31C1, GNL1, KRT85, MCF2L2, NUDT9, SH3BP5, SART1, UFC1, ZNF197, TULP3, CTNS, CREM, DAZL, LPA, MYF5, AGBL3, SLC4A1AP,
STAU1, FYN, ZNF362, SARAF, DLGAP4, ATP11B, DIAPH3, FAM193A, DCSTAMP, PLEKHO1, ARHGAP25, MACO1, SYNPO, SLC48A1, SMURF1, CHST2, SLC39A2, TERF1, IQCB1, ULBP2, SEC63, NTSR2, NPC1, CCDC28A, TXNL4B,
IKBKG, CNOT4, DDR2, PEX16, BPGM, PLPP1, VNN2, FOXD3, CNPY4, WNK1, ARID3A, OR2B6, CYP21A2, TDO2, SLC15A3, MAPRE3, IL37, KDM6A, UBQLN3, FAM114A1, STARD3, SLC35D1, RFTN1, ADCY10, ZFY,
SP100, TAS2R8, ABCA1, MCOLN1, GRB10, CCL15, TLR7, AHCYL2, KLF13, TRIM31, POU1F1, ZNF550, PI3, SLCO3A1, LUZP4, NDRG1, LSG1, DHX38, MAP2K3, ASB1, ANKRD44, TAAR2, TMBIM1, CEMIP, TENM1,
MKLN1, PLPP3, RFPL1, ABCA5, UBE2A, PPP1R16B, DYNLRB1, TTC23, BHLHE41, ELOVL1, KLF10, TAX1BP1, DENND2A, MMRN2, OMG, NDE1, RPS6KA6, ACOXL, JTB, GLRA1, KCNK13, IFI35, TTC4, EIF2AK3, ALDH3B2,
EN1, TREX2, CYLD, GNRHR, ADAMTS20, TSBP1, KERA, YIPF6, ZRSR2, OSTM1, VCP, RNF113A, CSF2, THRB, RIPOR1, BIN3, ETNK1, ITGAV, OPTN, ENTREP2, SEPTIN5, DEPP1, TUBB4A, SPINK1, SSBP2

Decreased expression (910):
MSMO1 C1QBP HADH PCNA NLRP4 UBE2C PYGL CDK1 STMN1 TIMM9 DCK FABP5 CCNB2 CYCS OXCT1 BZW2 SLC5A6 TSEN2 SH3D19 S100A4 CDC20 CCNA2 POLE2 PSME1 TOP2A
TARBP1 PDSS1 KIF20A PAFAH1B3 HMGCS1 COG2 MAD2L1 HNRNPF TSPAN6 CDC45 SESN1 PUS1 BIRC5 PMS1 MRPL12 PSRC1 SDHAF3 NFIL3 BCS1L ENTR1 TRAP1 DDB2 ACOD1 MRPL3 OXA1L
TCEA2 HMGB2 NUSAP1 MYC PSMG1 HMGB1 CDCA4 CD58 FAM216A EVL ACYP1 MTHFD1 SNRPE PCBD1 DDIT4 MCM6 EPHB2 INSIG1 PLK1 BACE2 TSPAN4 GINS2 DLGAP5 FXN SDHB
IARS2 EIF3E HSPD1 CDC25B DSG2 HDAC2 COQ3 UQCR10 HMGN1 SLC2A4RG TSC22D3 LBR LETMD1 CCNL2 IFRD2 ITGB3BP SLC37A4 DUT RPA3 RXYLT1 RYK ZNF783 PPA2 SMYD2 ZNF692
CBX3 CRYZ OSGEPL1 RFC3 DSN1 IDI1 PAXIP1 FKBP5 NUP37 ATP5PO MRPL42 ZFAND1 NPM3 GPHN OXLD1 SLC27A5 DNAAF2 TRMT5 TRIP13 HMMR FKBP3 COMMD10 NUDT6 ANAPC1 SNX5
HACD3 NTHL1 PRC1 ACY1 APEX1 ELOVL6 LSM2 GCSH FDFT1 MIS18A ERAP2 MCM4 MRPS33 G3BP1 NXT1 ABCE1 RUVBL1 GTF3A NMD3 CCNF CENPA PLCB3 EZH2 MCM3 PXMP2
GALE PTTG1 KYAT1 SNRPD2 GINS1 TP53 CBR4 YEATS4 DHFR ANKRD10 SLC25A10 AKR7A2 SUV39H1 DNM1 SIRAL2 EXOSC8 SAC3D1 COQ2 NME4 FANCI RAD51C ZDHHC6 CCNB1IP1 CYP51A1 POLE
PBK PIGF SRSF3 CENPU KAT2A B4GAT1 GALNT12 RACGAP1 NCAPH THYN1 C2CD5 SNRPG CAB39 NUP85 CHEK2 NHP2 THEM6 MCM5 CKS2 METRN PPA1 STK25 FASN SNRPA DTYMK
OXSM ARHGDIB DEK NUP42 NEIL3 PCF11 SEC11A LAMTOR2 XPO1 RCC1 HAUS4 GTF2A2 RMI1 PSME2 LYPLA1 CEP83 ENDOG AAAS STOML2 CDKN3 MCM7 ADSL CDCA8 IFITM3 CLK4
TMEM109 NARS2 DBR1 PTGES3 CNIH1 OIP5 SRSF2 DNA2 LSM3 GRPEL1 GGCT YME1L1 PAQR6 DLAT KIF14 SYPL1 SSBP1 PTCD3 RWDD2B PTMA MLST8 RPIA UXT H2AZ1 PRPF4
MPHOSPH9 CNBP NME1 PARP2 POLD1 CEP55 CS SIGMAR1 SLC29A2 UBE2G2 TCFL5 DDX46 SRSF7 ASF1B INTS8 TACC3 CAND1 NOLC1 MRNIP RBMX NDUFB6 RIOX2 SCARB1 TIA1 PAM16
POLA1 RMND1 CD320 AHCY POT1 PCLAF HEATR3 GPD1L NIPSNAP1 IMPDH2 CRK MRPS18B CCT4 WDR12 MNAT1 POP5 SNU13 LSM6 EBNA1BP2 HNRNPA2B1 ADAM15 DNAJC15 HMGN4 PUS7 APIP
ANAPC15 NT5DC2 TMEM168 ZNHIT3 SOAT2 SRSF6 PPP1R14B MRFAP1L1 SNRNP25 SCD ENY2 GTPBP8 GEMIN2 CETN3 TPX2 MRPS16 XRCC5 COG7 SDHD ANXA3 DBF4 ZWINT UCKL1 CDT1 PCYT2
USPL1 CDK4 RAN ZNF274 HMGCR CPOX TOMM6 HSD17B11 PIH1D1 DERA COASY MRPL17 MTPAP SMC1A TMX1 LRPPRC APEH NPM1 LSM5 NIPSNAP2 HMGN2 MED17 KIFBP VRK1 CCNG1
PPID SLC41A3 PTGES PAQR4 ADISSP SUMF2 TRAPPC3 VRK2 FEN1 MAT2B PPP2R3C UBA2 EIF4B RPL26L1 CPAP PTK2 PLPBP GATD3 ATP5F1A PA2G4 NDC1 RBL2 NNT RSU1 NEK2
DET1 HMGB3 CKS1B ACTA2 HSD17B7 ATP5F1C HSPA8 CENPM RSRP1 RUVBL2 PTPN18 NSMCE4A TP53RK MSH2 RAPGEFL1 POLR3K CCT6A SINHCAF KIAA0586 CSE1L NCAPG2 TMEM14A PLGRKT FHL5 INTS3
CKLF-CMTM1 NFYB MVD SNRPF PLEKHF2 PIMREG ADH5 GRSF1 IMPACT POGLUT1 CDC7 THOC7 PRKDC SLC39A4 HSPB1 CAPRIN1 LRIG1 HSPE1 HLA-DRB4 CPNE7 BTBD2 ESD CHAF1B DUS1L KIF18B
TRIAP1 LSM4 PLEKHJ1 RPRD1A MORC3 SNUPN DNMT1 PILRB CENPS-CORT GSTK1 ANP32B GART PSIP1 RBM14-RBM4 CHCHD7 POLA2 SKIC8 SEC23A MLLT10 HNRNPK MRPL15 SLC25A24 TMEM120B ELP4 SLBP
DECR2 MGP MS4A6A PLSCR1 PHF2 PCDHB11 LILRA2 MKKS SCRIB PLOD3 EHBP1 MECR SET EXOSC5 ATP5PB MAPKAPK3 ATAD2 TCEAL4 LHX6 DDX50 PRKAR1B STARD13 HJURP RALGDS PPIH
MCM10 NSUN5 CUTC EIF4EBP1 HNRNPDL ATP5MC1 CDC6 AURKA PGM1 SUCLG2 LSM7 RFC2 CPT1B MRPS27 GTPBP3 DHX15 RABEPK FASTKD3 ACYP2 APRT NELFCD CKAP2 REV1 PRMT1 MPHOSPH8
DONSON TUBG1 SCGB1D1 DECR1 PIGP MDH1 RLIG1 PCNT CTNNB1 MRPL44 ANKRD49 TFDP1 RHOT2 USP39 ACSL3 MRPL16 TXNL4A NTAQ1 ARL6IP4 SELENOT PAICS U2SURP ISOC2 NLE1 GTF2H5
PGAP2 PSMB8 GFUS SSRP1 NUP107 AZIN1 CA9 MYO5C LEMD3 DARS2 LMNB1 ATAD3A MYCBP PPP1R8 TIMM13 GALK1 ATP5F1D NPC2 APPL1 CLNS1A FBL TSPAN14 PAGR1 HDHD5 FASTKD1
GDI2 TMEM100 LBHD1 DCTD IFITM2 POLE3 WDR77 NUP205 KIF15 METTL3 HP1BP3 TMEM230 HYAL2 SRP9 INPP5F LRRC20 IPO7 SMARCD3 NCAPD3 NIT2 ABHD10 S100A14 MRPS7 MRPS17 KIF11
ZMYND11 S100PBP NUBPL STAT5B BUB3 MAP3K6 IPO5 PEX6 CDH10 SERBP1 MELK TMPO LIPT1 S100A13 MBIP CCT8 ANXA2 PEX12 RRP1B MTA2 LRFN4 PARP16 DEAF1 MRPS22 TOMM22
SRMS MS4A4A POLR2F ARID4A MATR3 EMC8 ZXDC NUP54 ATP5ME NDUFA10 ZWILCH RRS1 EIF3I RFC4 MIS12 FERMT1 SMYD5 EPHA1 MRS2 ADNP2 CDCA3 SIVA1 COMMD8 CZIB RFC5
MYBL2 AGAP4 FBXL4 RUSC1 UBE2D1 GGT5 UNG GNAQ TRA2B DSCC1 ASH2L NPR2 TARBP2 CLASRP CDK2AP1 GFRA1 TCTN1 SRSF10 RSL1D1 HNRNPR ALG6 IMPDH1 ARL10 RBM39 KHDRBS3
PGAM4 NIF3L1 SLC27A2 TMEM126B MGST2 CABIN1 CGREF1 TRPM2 FLOT2 TUBGCP4 RPL36AL ZNF862 TREM1 ADRB2 ACP6 FRAT2 THG1L FAAP100 RNPS1 CCT2 ESRP1 GPN3 AASDHPPT PRKCH SLC25A22
TRIM66 GRWD1 STN1 SLC43A1 LIAS ACTR1B LOC128966570 KNTC1 TBC1D3G CAPN15 SEPTIN9 NELFB SLC25A40 TIMM23 BOP1 SPPL2A RHOT1 NSA2 MTIF2 NCK1 PCMT1 LARS1 SPTSSA ARPC5 NOP56
PORCN RIDA BTBD1 DKC1 HIKESHI CTSH HOXA5 BRIX1 BCKDHB TSPAN12 RPS8 AUH MRPL35 MTCH2 TMEM183A RPL39L TOMM20 TGFBR2 SLC1A3 TMCO6 UGP2 PUM2 EIF4E KRTAP5-2 LINC02762
HSPA14 RPL10A PLP2 ALDH7A1 DEPDC1 CCNI RBM3 ALDH1A3 SEPSECS DHCR7 ZNF189 NOP16 GYS1 UBE2N DCPS FZD4 RBBP4 PIK3R4 ZNF248 CTNNAL1 CCT7 IPO4 P2RY2 SPC25 BCCIP
BLM RHBG CRYL1 HIRIP3 AK4 ZFYVE21 TDP1 CD46 CNOT8 UQCRC2 SMIM8 ITGAE TAF1D SRRM1 GDF2 CENPX AIMP1 FBXO5 CSTF3 LUM SLC35F2 ACADM DMAC2L LOC128966622 HNRNPD
ZNF280D TPCN1 PCYOX1L BRD3 MTARC1 TXNRD3 HNRNPM TAF12 FAM193B ERCC6L TFB2M TNNC1 RHOA RNPEP TRIB2 NDUFA7 OTUD3 PEBP1 CELSR3 EREG ACSL5 PDCD2 CTSC PCCB DHRS11
STX10 UBE2NL ENOPH1 TTK FUS R3HDM2 KHDC4 ARL6IP1 MRPL39 PNRC2 DCLRE1A AUNIP ARGLU1 DNPH1 MRPL58 LSM1 EML4 DFFB NOL8 VPS26C SMARCD2 SPTLC1 ICAM3 CD33 ERLIN1
CERS1 ACLY CUEDC2 SGMS1 NABP2 RNASE6 NTM CDK8 COA1 PDCD6 MKI67 AK8 SS18L2 GMPR2 ENTPD6 NAAA UCHL5 SYBU POLR1G SNRPB2 INPP1 BANF1 SRD5A1 DNAJC9 H1-10
SERPINF1 RAB23 LTA4H GEMIN4 ADGRA3 LDHA PCTP PUS7L CD81 HEMK2 MRC1 UBXN8 KRT81 SNRPB KIF4A LCP2 IGFBP7 H3-3A HS6ST1 RARRES1 HNRNPA3 KDM1A THAP12 ARMC1 RPL22
CYTL1 SELENOF TMSB10 ARHGAP15 ECHDC1 MRPL11 KLF9 LMNB2 MED28 RNF130 KCTD3 ASCC3 NPDC1 SHQ1 MRTO4 CLN6 PADI3 SEPTIN7 RRM2 SPG21 NEDD8 MICU2 TMBIM4 NOC2L MMS19
TASOR DAG1 ZNF83 NCAPD2 DDHD2 TM2D3 RBFOX1 SPACA9 FANCC COPZ1
